Organism: Rattus norvegicus
Source: Enrichr library DrugMatrix
Set type: genes differentially expressed in rat or human cells and tissues after a compound
Resource: https://ntp.niehs.nih.gov/drugmatrix/

Up-regulated or higher (320):
Acadvl, Acp5, Acsl4, Adgre5, Adora3, Akr1a1, Alox15, Alox5ap, Amfr, Anapc11, Anapc2, Anpep, Apoa1, Arhgdib, Arpc1a, Asns, Atp5f1a, Atp5f1d, Atp6v0b, Bag6, Banf1, Bcas2, Bloc1s2, Bnip3l, Bola3,
Bpgm, Brd2, Bri3, Btf3, Btg2, Bud31, C1h11orf98, C1qa, Ca3, Capg, Carhsp1, Ccl6, Ccni, Cd53, Cd74, Cdc42ep3, Cdkn3, Cdr2, Cdv3l1, Cggbp1, Churc1, Ciao2a, Cib1, Cisd1, Cks2,
Cmtm7, Cndp1, Cnn2, Cnot8, Col10a1, Col1a1, Col4a1, Col6a3, Col9a2, Comp, Copb2, Cops6, Cops9, Copz1, Cotl1, Cox17, Cox7a2l, Cox7b, Coxfa4l3, Creg1, Csde1, Cstb, Ctse, Cxcl12, Dazap1,
Dclre1a, Dctpp1, Ddx27, Degs1, Dhrs1, Dhrs11, Dpp7, Dynll1, Eef1b2, Eef1e1, Eif3g, Eif3h, Emb, Emc6, Esam, Fabp4, Fam111a, Fam89b, Farsb, Fbl, Fcf1, Fcmr, Fcna, Fcnb, Fkbp11,
Fmnl1, Fth1, Gadd45a, Gadd45gip1, Gapvd1, Gar1, Gda, Glod5, Gnb1, Gpc1, Gpsm3, Gpx8, Gspt1, Hacd2, Hadh, Hcfc1r1, Hdgfl2, Hemgn, Hikeshi, Hipk1, Hmg20b, Hmgb1, Hmgn1, Hmox1, Hnrnpf,
Hopx, Hp, Hspa5, Hspa8, Ibsp, Id3, Ifrd2, Ikzf5, Il16, Inpp5f, Irf7, Isca1, Khk, Kifc1, Lamtor2, Lamtor4, Larp4b, Lcp1, Lgals1, Limd2, LOC100910973, LOC685548, Lrg1, Lsm3, Lsm5,
Lsp1, Lyl1, Lyz2, Maf1, Manbal, Manf, Map2k5, Marchf6, Marcksl1, Med10, Mgat3, Mgst1, Micos10, Mkrn1, Mmp9, Mob1a, Morc3, Mpc1, Mrpl10, Mrpl16, Mrpl41, Mrpl43, Mrpl45, Mrps12, Mrps14,
Mrps33, Mrps9, Msrb1, Myadm, Nap1l1, Nap1l4, Ncaph2, Ndufb8, Nlgn2, Nme1, Nop10, Nop53, Npc2, Npy4r, Nsun2, Nudt21, Orm1, Ostf1, Papss1, Park7, Pcolce, Pglyrp1, Plac8, Plbd1, Plod2,
Pmvk, Pnpla2, Polr1h, Polr2g, Polr2i, Ppp1ca, Prelid1, Prex1, Prf1, Prg2, Prkd3, Prr13, Psma1, Psma4, Psmb10, Psmb3, Psmb7, Psmd13, Psmd4, Psme4, Ptp4a3, Ptpn18, Puf60, Pycard, Rab5if,
Ran, Rasgrp2, Rbm3, Rcn3, Rec114, Rfx7, RGD1561181, RGD1563521, Rhoa, Rhoc, Rmnd5a, Rnf10, Rnps1, Rpl12, Rpl21, Rpl29, Rpl32, Rpl39, Rpl6, Rps11, Rps15, Rps19, Rps20, Rps3a, Rps5,
Rsad2, Rsrc2, RT1-Da, RT1-DMb, Rtl8a, S100a9, Samm50, Scoc, Sdf2l1, Sdhb, Selenop, Septin1, Serp1, Sf3b2, Sft2d1, Sit1, Skap2, Slpi, Smap2, Smco4, Smim14, Smox, Snw1, Snx2, Snx3,
Son, Sparc, Spc24, Spp1, Sqor, Srd5a3, Ssna1, St3gal5, Stmp1, Tacc3, Taldo1, Tbca, Tcf19, Timm13, Timm17b, Tmcc2, Tmem126a, Tmem14c, Tmem256, Tnfsf12, Tnip1, Tomm22, Tram1, Trappc1, Triobp,
Trir, Tubb5, Txn1, Txnip, Tyrobp, Ubqln1, Ubxn6, Unc93b1, Uqcrc2, Urah, Usp5, Usp7, Vim, Vps36, Vsir, Wbp2, Ybx1, Ypel3, Ythdf1, Zmat2

Down-regulated or lower (280):
Abcb6, Abi1, Abtb2, Acd, Acta2, Actl6a, Acyp1, Ahcy, Alad, Alas2, Ankrd13c, Anp32e, Anxa1, Ap2m1, Araf, Arf5, Arhgap45, Arhgef12, Arid2, Arrb2, Atp1a3, Atp5mc3, Atp6ap2, Bst1, C17h6orf62-ps1,
Ca2, Cad, Calm2, Calm3, Casp2, Cavin2, Cd36, Cd48, Cd63, Cdc25b, Cdc50a, Cdip1, Cdk1, Cdk11bl1, Cdkn2c, Ceacam9, Cenpt, Cfl1, Chst12, Ciapin1, Clk3, Clns1a, Cltc, Cnot9, Cnppd1,
Cox5a, Csrp1, Cyp1a1, Cyp2c6, Dapk1, Ddx42, Dek, Derl1, Dlgap5, Dnajb6, Dnmt1, Dock8, Dohh, Dot1l, Dstn, Dusp2, Dusp7, Eci3, Eif4a1, Eif4ebp1, Eif4g2, F5, Faap24, Fbxo7, Fbxw5,
Fech, Fem1b, Fgf9, Fgl2, Fhl1, Flna, Furin, Gdi2, Ggh, Ghdc, Glcci1, Glul, Gmfg, Gpha2, Gsta2, Gstp1, Gusb, H2ax, Hadhb, Haus4, Hk1, Hmga2, Hmgb2, Hnrnpa1, Hnrnpk,
Hnrnpm, Hp1bp3, Hprt1, Hrg, Hrk, Ifngr1, Igfbp5, Immt, Incenp, Inhbe, Inpp5b, Iqgap3, Irak1, Ivns1abp, Jak3, Jchain, Kat2b, Katnbl1, Kcna2, Kmt5a, Kynu, Lage3, Ldha, Ldhal1, Lgalsl,
Lig4, Lilrb4, LOC366772, Macroh2a1, Med24, Memo1, Mgat1, Minpp1, Mki67, Mmp14, Mmp2, Mpst, Mrps5, Msh2, Msl2, Mtpap, Mtus1, Muc17, Myh9, Myo9a, Ncapd2, Ncln, Ndel1, Nedd4l, Nedd8,
Nfe2, Npm1, Nptxr, Npy, Nufip1, Nup107, Nxt1, Olr1, Osbpl9, P4hb, Pabir1, Pck2, Pcna, Pdia3, Pdlim1, Pecr, Pgap6, Pgk1, Phb2, Pias1, Pnrc1, Pon2, Popdc2, Ppif, Ppp1cc,
Ppp1r12a, Prdx2, Prph, Prps1, Prpsap2, Psma5, Psma6, Psmd3, Ptpn6, Pts, Rab27a, Rab6a, Rab8b, Rack1, Rasa3, Rb1, Rbis, Rbm10, Rbm8a, Rbpms2, Rere, Rfc3, RGD1564906, Rita1, Rnpep,
Rpia, Rpl10, Rpl23, Rps10, Rps17, Rps8, Rpsa, Rrp7a, S100a4, S100b, Sap30bp, Scn4a, Sec11a, Septin5, Serf2, Serpini2, Sf3b3, Slain2, Slc25a3, Slc4a1, Slc7a12, Smad5, Snrpb, Snx5, Sod1,
Sptbn1, Srgn, Srrm2, Srsf5, Ssx2ip, Stip1, Stk10, Stmn1, Stradb, Stt3b, Supt16h, Swi5, Syvn1, Tacr1, Tagln2, Tbce, Tcp1, Tfdp1, Tfrc, Tgfbr1, Thada, Thpol1, Tln1, Tln2, Tmed2,
Tmed7, Tmed9, Tmem183a, Tmem50a, Tmpo, Tollip, Top1, Topbp1, Tpm4, Tprg1l, Tpt1, Trim27, Ttyh3, Tuba1b, Uba2, Ube2b, Urod, Uso1, Usp14, Usp33, Vamp2, Vps51, Vwf, Wdr13, Wipf1,
Xpo7, Ybx3, Zfand6, Zfp36l2, Zfp469

Gene list: Chlorambucil-0.6 mg/kg in Corn Oil-Rat-Bone marrow-0.25d
